Organism: Homo sapiens
Source: Harmonizome dataset Tahoe Therapeutics Tahoe 100M Perturbation Atlas
Set type: drug perturbation
Association: gene-drug perturbation associations by differential expression of gene following drug perturbation
Measurement: gene expression by RNA-seq

Increased expression (100):
HSP90AA1, AREG, TMSB10, TPI1, PCDH7, RPS12, RPS3, FTL, ANXA1, RPL23, SEMA3A, RPL37A, RPL12, VIM, RPL36, RPS27, MARCHF4, RPS26, HLA-A, LDHA, ERBB4, RPL37, GARS1, HSPD1, ANKRD12,
RPL9, HSP90AB1, CNRIP1, EZR, RPS17, RPS6, RPL18, CCN2, NPM1, CCDC88A, RPS19, YBX3, PRDX1, ATP1B3, NEBL, SLC25A3, NACA, CCSER1, NARS1, GJA1, LOC102724023, ATP5F1E, UAP1, BNIP3L, RPS7,
RPL10A, POTEF, DCBLD2, SRRM2, EDN1, PDE4D, RIMS2, RABGAP1L, EGFR, RACK1, PDGFC, MAP1B, HSPE1, PSMA7, TMEM41B, UBA52, B2M, RPL21, EIF2S2, CALM1, PGK1, P4HB, LDHB, MRPL33, UQCRB,
FOXM1, EEF1G, NCEH1, DNAJC8, UQCRQ, COXFA4, RPS2, BIRC3, KTN1, RPL11, NAMPT, RTN4, NLGN1, TMBIM6, TUBB4B, SF3B6, NUCB2, IPO7, PPID, KDM5A, WSB1, CSNK1A1, RPL26, STT3B, SERINC1

Decreased expression (100):
- GAPDH (glyceraldehyde-3-phosphate dehydrogenase)
- ACTG1 (actin gamma 1)
- ALDH1A1 (aldehyde dehydrogenase 1 family member A1)
- PTMA (prothymosin alpha)
- HSP90B1 (heat shock protein 90 beta family member 1)
- RAB7A (RAB7A, member RAS oncogene family)
- TPT1 (tumor protein, translationally-controlled 1)
- HNRNPA2B1 (heterogeneous nuclear ribonucleoprotein A2/B1)
- IFIH1 (interferon induced with helicase C domain 1)
- MYL12B (myosin light chain 12B)
- USP34 (ubiquitin specific peptidase 34)
- SEMA3C (semaphorin 3C)
- MMP12 (matrix metallopeptidase 12)
- TMEM123 (transmembrane protein 123)
- CANX (calnexin)
- TAS2R14 (taste 2 receptor member 14)
- FUS (FUS DNA/RNA binding protein)
- ACTR2 (actin related protein 2)
- UBC (ubiquitin C)
- RERE (arginine-glutamic acid dipeptide repeats)
- MED13L (mediator complex subunit 13L)
- CUBN (cubilin)
- ITGB1 (integrin subunit beta 1)
- VDAC1 (voltage dependent anion channel 1)
- RPL34 (ribosomal protein L34)
- EIF4A2 (eukaryotic translation initiation factor 4A2)
- TBL1XR1 (TBL1X/Y related 1)
- H1-0 (H1.0 linker histone)
- KPNB1 (karyopherin subunit beta 1)
- ZNF804A (zinc finger protein 804A)
- AHNAK (AHNAK nucleoprotein)
- IGF2BP3 (insulin like growth factor 2 mRNA binding protein 3)
- TM4SF1 (transmembrane 4 L six family member 1)
- CDK12 (cyclin dependent kinase 12)
- KDM3A (lysine demethylase 3A)
- VMP1 (vacuole membrane protein 1)
- RSL1D1 (ribosomal L1 domain containing 1)
- AP3B1 (adaptor related protein complex 3 subunit beta 1)
- GNB1 (G protein subunit beta 1)
- S100A10 (S100 calcium binding protein A10)
- LRPPRC (leucine rich pentatricopeptide repeat containing)
- CCT6A (chaperonin containing TCP1 subunit 6A)
- RAB10 (RAB10, member RAS oncogene family)
- ROBO2 (roundabout guidance receptor 2)
- EHBP1 (EH domain binding protein 1)
- TUBB (tubulin beta class I)
- RAB1A (RAB1A, member RAS oncogene family)
- SLC2A3 (solute carrier family 2 member 3)
- TUBA1C (tubulin alpha 1c)
- NF1 (neurofibromin 1)
- ZFAND3 (zinc finger AN1-type containing 3)
- KHDRBS1 (KH RNA binding domain containing, signal transduction associated 1)
- KHSRP (KH-type splicing regulatory protein)
- RPS21 (ribosomal protein S21)
- FBXO11 (F-box protein 11)
- NCAPD2 (non-SMC condensin I complex subunit D2)
- NSD2 (nuclear receptor binding SET domain protein 2)
- SMURF2 (SMAD specific E3 ubiquitin protein ligase 2)
- HSPA9 (heat shock protein family A (Hsp70) member 9)
- STARD4 (StAR related lipid transfer domain containing 4)
- RPL8 (ribosomal protein L8)
- HMGA2 (high mobility group AT-hook 2)
- RAB3GAP1 (RAB3 GTPase activating protein catalytic subunit 1)
- EIF4G3 (eukaryotic translation initiation factor 4 gamma 3)
- GSK3B (glycogen synthase kinase 3 beta)
- MKI67 (marker of proliferation Ki-67)
- BIRC6 (baculoviral IAP repeat containing 6)
- CNOT2 (CCR4-NOT transcription complex subunit 2)
- ATP5F1B (ATP synthase F1 subunit beta)
- HNRNPD (heterogeneous nuclear ribonucleoprotein D)
- PABPC1 (poly(A) binding protein cytoplasmic 1)
- SPDYA (speedy/RINGO cell cycle regulator family member A)
- SMARCC1 (SWI/SNF related BAF chromatin remodeling complex subunit C1)
- CCT8 (chaperonin containing TCP1 subunit 8)
- KCMF1 (potassium channel modulatory factor 1)
- NAA15 (N-alpha-acetyltransferase 15, NatA auxiliary subunit)
- YWHAB (tyrosine 3-monooxygenase/tryptophan 5-monooxygenase activation protein beta)
- ERC1 (ELKS/RAB6-interacting/CAST family member 1)
- PITPNC1 (phosphatidylinositol transfer protein cytoplasmic 1)
- HMGA1 (high mobility group AT-hook 1)
- NABP1 (nucleic acid binding protein 1)
- SF3B2 (splicing factor 3b subunit 2)
- TUBA1B (tubulin alpha 1b)
- GNAS (GNAS complex locus)
- PRKDC (protein kinase, DNA-activated, catalytic subunit)
- SERPINB2 (serpin family B member 2)
- PTGES3 (prostaglandin E synthase 3)
- MARCHF6 (membrane associated ring-CH-type finger 6)
- BDP1 (BDP1 general transcription factor IIIB subunit)
- SNX14 (sorting nexin 14)
- RBMX (RNA binding motif protein X-linked)
- SLC38A1 (solute carrier family 38 member 1)
- SPAG9 (sperm associated antigen 9)
- ZNF207 (zinc finger protein 207)
- VTI1A (vesicle transport through interaction with t-SNAREs 1A)
- PPM1G (protein phosphatase, Mg2+/Mn2+ dependent 1G)
- RPS27A (ribosomal protein S27a)
- HNRNPAB (heterogeneous nuclear ribonucleoprotein A/B)
- USP14 (ubiquitin specific peptidase 14)
- TRMT112 (tRNA methyltransferase activator subunit 11-2)

Set: 18β-Glycyrrhetinic acid_A-427
18β-Glycyrrhetinic acid perturbation in A-427 cell line (Tahoe Therapeutics)
